Organism: Homo sapiens
Source: Enrichr library HDSigDB Human 2021
Set type: gene signatures collected for Huntington's disease research
Resource: https://www.hdinhd.org/

Genes (55):
PTBP1, JUN, GPR19, IER2, LDLR, TOB2, CCN1, SEMA4C, JUNB, DUSP16, SLC16A1, CHASERR, APOLD1, CSRNP2, GCH1, ERF, ADAMTS1, SUV39H2, BCL6B, CECR2, KCNE4, OVCA2, FOS, ARHGAP29, CXADR,
LYSMD3, ELF1, PARD6B, ZFP36L1, PLAGL2, ATF3, GXYLT1, PPP1R15A, BTG2, RASSF1, GPR61, NATD1, RPIA, DUSP1, RELL1, GADD45B, NPAS4, CWC25, GEM, INSIG1, ADRB1, ZFP36L2, ATF1, ZBTB10, ADNP2,
NR4A1, MIR132, CD93, DLL4, SERTAD2

Gene list: Cortex RNA M25 Module (Orange) PMID26900923
Study: PMID:26900923
